Quantseq Salmon Quantification Tophat2 GSE123523 1
Homo sapiens, Enrichr library RNAseq Automatic GEO Signatures Human

Study: GSE123523
Set type: genes differentially expressed between conditions of a GEO RNA-seq study

Up-regulated or higher (250):
TRBJ1-6, SHKBP1, MTA2, CARS2, RP11-98J23.2, PI4KA, IGHV2-5, TRBJ1-5, CAPN1, ATG2A, GAPDH, SIPA1, CSPG4P10, SPDYE6, ISY1-RAB43, RP11-45M22.4, PRR12, LSM12P1, NLRP6, AL034550.1, LY9, RP11-958N24.2, PLXNB2, KIR2DS1, MROH1,
UNC13D, TRAV3, MAN2C1, BTBD2, PPAN-P2RY11, PNPLA6, IGLV5-52, ARHGEF1, FLNA, IGLV3-10, LPCAT1, DENND1C, ATP6V0D1, RPS28P7, SEC16A, TRAV38-2DV8, IGHV3-48, IGHV3-74, MAP1S, RP11-274B21.2, CD3E, IGHV3-53, ZNF385A, IGHV4-39, TBC1D3B,
PIK3R5, PARP6, IRF2BP1, ATP1A1, UCP2, CHMP7, BAP1, ABCF3, IGHV5-51, CYBA, TRAV21, IGHV3-15, TRBV12-3, LENG8, IGHV3-21, AC096949.1, ZNF513, TMEM214, FMC1-LUC7L2, TRIM3, TNS3, RP11-958N24.1, RP11-514P8.6, STRN4, TAOK2,
IGLV3-25, ZNF76, ARPC4-TTLL3, IGKV1-5, GDI1, TRBV5-1, CH17-478G19.2, RP11-5A19.5, FKBP8, RP11-335G20.7, MEN1, TLR9, TRBV6-5, C21orf140, ZSWIM8, TFE3, KLRC3, PREB, BCL2L2-PABPN1, CARMIL2, ARF5, TRBV13, ATP2A3, SLC5A6, RP3-465N24.5,
MMS19, ALDOA, BORCS8-MEF2B, TRBV19, TRBV6-6, ZBTB12, VPS11, ZNF211, PBX2, SPI1, WDR6, EIF3G, CSRP1, RP11-382B18.5, EPHX1, TRAV12-1, PPP1R12C, RPL23AP42, GIGYF1, ANKK1, MT-CO1, NDUFS2, DUSP8P5, UBA1, DGKA,
TRGV10, CTD-2331H12.8, ANPEP, TRBV20-1, WASH7P, RP4-614O4.11, ZYX, RP11-320L11.2, SCAND1, RP11-110I1.5, TGFB1, WDR18, TRBV21-1, SH3BP5L, WDFY4, AC004057.1, MRTFA, IGHV1-2, TCIRG1, TRBV15, TRAV26-1, NICN1, SFXN3, SLC1A5, ADCY7,
AC069282.6, TRBV7-8, AUP1, TRAPPC1, INTS1, FMNL1, SERPINB6, RP4-669L17.8, CICP14, CNOT12, PRKCSH, TOP3B, MS4A14, MYDGF, DDX41, TRBV7-2, CLSTN3, IGLV2-8, P4HB, TRBV4-2, RAB11FIP1P1, CLPTM1, TRAV19, POLRMT, WASH4P,
PITPNM1, PTPRCAP, TRBV4-1, TRBV27, KIF21B, DHPS, TRBV12-4, UBALD1, MED24, GPR75, BAG6, PGD, GOLPH3, MAST3, IGHV1-3, CXXC1, IKBKGP1, IGHV4-59, TRBJ1-1, TRBV2, GAPDHS, COPG1, TRBV7-6, PHB1P9, TUBGCP6,
GFUS, RP11-1415C14.3, RP11-572P18.1, LIG1, ZNF783, IGLV1-44, NHLRC1, IGHV4-4, AL109923.1, TRBJ1-4, SDHAP2, IGHV1-18, TRBJ1-3, IGHV3-11, AC013264.1, IGHJ4, RP11-466H18.1, PTGES2, GTF2H4, TRBV29-1, ARHGEF2, CDK3, ZGPAT, SRCAP, MIGA2,
ADAMTSL4, AC004951.5, SLC25A1P5, MT-CO2, BZW1P2, STIP1, ATN1, HNRNPUL2-BSCL2, CTA-963H5.5, PKN1, TBC1D3, IGLV2-11, TRBJ1-2, PKD1P1, ZNF625-ZNF20, EIF3I, MED12, IGKV2-24, ARPIN-AP3S2, HSPE1-MOB4, IGHV1-69-2, BTF3L4P2, CTD-3138B18.4, IGHV4-34, DNAH1

Down-regulated or lower (250):
A1BG, ABCB9, AC008132.13, AC008565.1, ACBD7, ADAMTS4, AGBL5, AL928654.7, ANAPC11, ANKRD19P, ANP32B, AP000568.2, ARL4C, ATG10, ATP1B4, ATP5F1E, ATP5MC3, ATP5MG, ATP5MJ, ATP6V1C2, ATXN3, BACH2, BBIP1, BCL11B, BEX5,
BTG1, C15orf61, C1orf56, C1orf74, CABP7, CACUL1, CAMLG, CAPN12, CBX6, CCBE1, CCDC122, CCDC74BP1, CDH7, CETN3, CHMP3, CLDN22, CMTM7, CNKSR3, CNTD1, COX16, COX19, COX6C, COX7C, CP, CTC-260F20.3,
CTD-2192J16.22, CTD-2207O23.10, DDTL, DNAH2, DNAJB7, DOC2A, DPF1, EIF1AX, EIF3J, EIF5B, EME1, ESF1, ETFBKMT, FMC1, FMO1, FOXP1, FRG1HP, FSCN3, FYB2, GATC, GINS3, GNG4, GRIN3B, GRIP2, GSTO2,
GTF2H5, HAP1, HERC2P5, HERC2P8, HHLA1, HINT1, HNRNPK, HSP90AB7P, ING3, JARID2, JTB, KCNJ6, KCNK3, KIF1C, LIG3, LIPG, LRRC75A, LSM3, LSMEM2, MAP3K13, MCF2L2, MGAT4C, MGC2752, MGST3, MMACHC,
MORF4L1, MPLKIP, MRPL57, MTCO3P22, MXD3, NAALADL2, NACA4P, NANOG, NDUFA3, NDUFA5, NDUFB2, NDUFS6, NKX6-2, NOX1, NR1I3, NSA2, NSUN5P2, NUCKS1, NUDCD2, NUDT17, OPHN1, OR7E94P, PCDHA10, PCDHA4, PET100,
PFDN4, PHKG1, PIN4, PLEKHA3, PLLP, POLR2E, POLR2L, POLR3H, PPIG, PRICKLE4, PTPN3, RALBP1, REXO1L1P, RNASEK-C17orf49, ROMO1, RP1-308E4.1, RP1-37E16.12, RP11-307A17.2, RP11-434D12.1, RP11-435I10.4, RP11-515E23.1, RP11-551L14.4, RP11-574K11.31, RP11-631M6.2, RP11-691N7.6,
RP11-791G16.2, RP11-819M15.2, RP4-728D4.3, RP5-1000K24.2, RPL12P38, RPL17-C18orf32, RPL27A, RPL31, RPL34, RPL36, RPL36A, RPL37, RPL37A, RPL41, RPLP0P2, RPLP1, RPS14, RPS19, RPS20, RPS21, RPS23, RPS26, RPS27A, RPS28, RPS29,
RRP15, SACK1F, SAMD11, SCN3B, SELENOH, SET, SETD6, SHOX, SKA2, SLC24A2, SLC27A5, SLC28A2, SLC29A4, SLC30A8, SLC35E3, SLC5A10, SLC9A4, SLCO1A2, SLIT3, SLITRK5, SNF8, SNRPF, SPDYA, SPINK9, SPOP,
SPRYD7, SRGAP1, SRP14, SRPRB, ST8SIA5, SVIP, SYCP3, SYS1, TAOK3, TBC1D8B, TIMM10, TIMM13, TIMM22, TIPE3, TKFC, TMA7, TMEM120A, TMEM184A, TMEM200B, TMEM213, TMEM223, TMEM258, TMEM97, TMPRSS11B, TOMM22,
TOMM7, TRIM13, TTF1, TXNDC17, TYW3, UBE2R2, UBE2V2, UGT2B15, UQCC5, UQCR11, UQCRQ, WWTR1, XXBAC-BCX105D18.9, YIPF4, YWHAB, ZBTB20, ZBTB7A, ZBTB8A, ZBTB8B, ZCRB1, ZMAT2, ZNF26, ZNF428, ZNF493, ZNF542P
